Organism: Homo sapiens
Source: Harmonizome dataset Tahoe Therapeutics Tahoe 100M Perturbation Atlas
Set type: drug perturbation
Association: gene-drug perturbation associations by differential expression of gene following drug perturbation
Measurement: gene expression by RNA-seq

Increased expression (100):
- GPC6 (glypican 6)
- FNDC3B (fibronectin type III domain containing 3B)
- CSF1 (colony stimulating factor 1)
- GLS2 (glutaminase 2)
- NRIP1 (nuclear receptor interacting protein 1)
- RUNX1 (RUNX family transcription factor 1)
- ATP13A3 (ATPase 13A3)
- MDM2 (MDM2 proto-oncogene)
- EXT1 (exostosin glycosyltransferase 1)
- MSN (moesin)
- PTBP3 (polypyrimidine tract binding protein 3)
- VPS13B (vacuolar protein sorting 13 homolog B)
- PDE4D (phosphodiesterase 4D)
- SMAD3 (SMAD family member 3)
- P3H2 (prolyl 3-hydroxylase 2)
- KCNMA1 (potassium calcium-activated channel subfamily M alpha 1)
- COG5 (component of oligomeric golgi complex 5)
- DLG1 (discs large MAGUK scaffold protein 1)
- UBA6 (ubiquitin like modifier activating enzyme 6)
- SBF2 (SET binding factor 2)
- NAV2 (neuron navigator 2)
- PAX8 (paired box 8)
- KDM6A (lysine demethylase 6A)
- FRMD4A (FERM domain containing 4A)
- METTL15 (methyltransferase 15, mitochondrial 12S rRNA N4-cytidine)
- PDLIM5 (PDZ and LIM domain 5)
- AGAP1 (ArfGAP with GTPase domain, ankyrin repeat and PH domain 1)
- BIRC6 (baculoviral IAP repeat containing 6)
- ARHGAP26 (Rho GTPase activating protein 26)
- ZCCHC7 (zinc finger CCHC-type containing 7)
- ITGAV (integrin subunit alpha V)
- MAP4K3 (mitogen-activated protein kinase kinase kinase kinase 3)
- TXNRD1 (thioredoxin reductase 1)
- PHLDA1 (pleckstrin homology like domain family A member 1)
- GPRC5A (G protein-coupled receptor class C group 5 member A)
- UGCG (UDP-glucose ceramide glucosyltransferase)
- PTEN (phosphatase and tensin homolog)
- FNIP1 (folliculin interacting protein 1)
- NBAS (NBAS subunit of NRZ tethering complex)
- SLTM (SAFB like transcription modulator)
- MSR1 (macrophage scavenger receptor 1)
- ECPAS (Ecm29 proteasome adaptor and scaffold)
- CCNL1 (cyclin L1)
- CRIM1 (cysteine rich transmembrane BMP regulator 1)
- CHST11 (carbohydrate sulfotransferase 11)
- NFIB (nuclear factor I B)
- SNX13 (sorting nexin 13)
- SP3 (Sp3 transcription factor)
- EXOC4 (exocyst complex component 4)
- AVL9 (AVL9 cell migration associated)
- MBNL1 (muscleblind like splicing regulator 1)
- STOM (stomatin)
- GBE1 (1,4-alpha-glucan branching enzyme 1)
- SND1 (staphylococcal nuclease and tudor domain containing 1)
- SRGAP1 (SLIT-ROBO Rho GTPase activating protein 1)
- ACTR3 (actin related protein 3)
- PPP1R15B (protein phosphatase 1 regulatory subunit 15B)
- SIPA1L3 (signal induced proliferation associated 1 like 3)
- EGFR (epidermal growth factor receptor)
- MBD5 (methyl-CpG binding domain protein 5)
- RTN4 (reticulon 4)
- RNF216 (ring finger protein 216)
- TRIO (trio Rho guanine nucleotide exchange factor)
- IGF2BP3 (insulin like growth factor 2 mRNA binding protein 3)
- GNA12 (G protein subunit alpha 12)
- WDR43 (WD repeat domain 43)
- ADAM17 (ADAM metallopeptidase domain 17)
- MAML2 (mastermind like transcriptional coactivator 2)
- NRP1 (neuropilin 1)
- SLC35F5 (solute carrier family 35 member F5)
- SLC4A7 (solute carrier family 4 member 7)
- TNS3 (tensin 3)
- CADPS2 (calcium dependent secretion activator 2)
- TMEM165 (transmembrane protein 165)
- RB1CC1 (RB1 inducible coiled-coil 1)
- ABCA1 (ATP binding cassette subfamily A member 1)
- NF1 (neurofibromin 1)
- PBX1 (PBX homeobox 1)
- AKT3 (AKT serine/threonine kinase 3)
- UACA (uveal autoantigen with coiled-coil domains and ankyrin repeats)
- USP47 (ubiquitin specific peptidase 47)
- TUSC3 (tumor suppressor candidate 3)
- GOLGA4 (golgin A4)
- SLC4A4 (solute carrier family 4 member 4)
- TTC28 (tetratricopeptide repeat domain 28)
- NOCT (nocturnin)
- ITCH (itchy E3 ubiquitin protein ligase)
- NCEH1 (neutral cholesterol ester hydrolase 1)
- EML4 (EMAP like 4)
- RNF220 (ring finger protein 220)
- ATXN1 (ataxin 1)
- GSK3B (glycogen synthase kinase 3 beta)
- NR3C1 (nuclear receptor subfamily 3 group C member 1)
- LRBA (LPS responsive beige-like anchor protein)
- CYLD (CYLD lysine 63 deubiquitinase)
- UAP1 (UDP-N-acetylglucosamine pyrophosphorylase 1)
- RIC1 (RIC1 partner of RAB6A GEF complex)
- DOCK5 (dedicator of cytokinesis 5)
- DIAPH3 (diaphanous related formin 3)
- CNOT1 (CCR4-NOT transcription complex subunit 1)

Decreased expression (100):
- VIM (vimentin)
- FTL (ferritin light chain)
- HSPA5 (heat shock protein family A (Hsp70) member 5)
- TMSB10 (thymosin beta 10)
- ASPH (aspartate beta-hydroxylase)
- GAPDH (glyceraldehyde-3-phosphate dehydrogenase)
- HSP90B1 (heat shock protein 90 beta family member 1)
- TPT1 (tumor protein, translationally-controlled 1)
- CXCL8 (C-X-C motif chemokine ligand 8)
- B2M (beta-2-microglobulin)
- PTMA (prothymosin alpha)
- UBC (ubiquitin C)
- HLA-B (major histocompatibility complex, class I, B)
- RPS27A (ribosomal protein S27a)
- RPS8 (ribosomal protein S8)
- CALR (calreticulin)
- HSPB1 (heat shock protein family B (small) member 1)
- RPS6 (ribosomal protein S6)
- AKR1B1 (aldo-keto reductase family 1 member B)
- ARL6IP1 (ARL6 interacting reticulophagy regulator 1)
- G0S2 (G0/G1 switch 2)
- RPL19 (ribosomal protein L19)
- RPL23 (ribosomal protein L23)
- RPL34 (ribosomal protein L34)
- RPLP1 (ribosomal protein lateral stalk subunit P1)
- ICAM1 (intercellular adhesion molecule 1)
- EIF1 (eukaryotic translation initiation factor 1)
- IGFBP3 (insulin like growth factor binding protein 3)
- MT2A (metallothionein 2A)
- S100A10 (S100 calcium binding protein A10)
- RPLP2 (ribosomal protein lateral stalk subunit P2)
- CCL2 (C-C motif chemokine ligand 2)
- EIF4A1 (eukaryotic translation initiation factor 4A1)
- RPL8 (ribosomal protein L8)
- LMNA (lamin A/C)
- CAVIN1 (caveolae associated protein 1)
- RPL35A (ribosomal protein L35a)
- DDIT4 (DNA damage inducible transcript 4)
- RPS19 (ribosomal protein S19)
- RPL12 (ribosomal protein L12)
- RPS5 (ribosomal protein S5)
- TPM4 (tropomyosin 4)
- RPL31 (ribosomal protein L31)
- RPL26 (ribosomal protein L26)
- RRBP1 (ribosome binding protein 1)
- RPS24 (ribosomal protein S24)
- ANXA2 (annexin A2)
- RPL28 (ribosomal protein L28)
- LOC112694756 (uncharaterized LOC112694756)
- S100A6 (S100 calcium binding protein A6)
- CALM2 (calmodulin 2)
- RAD21 (RAD21 cohesin complex component)
- CALU (calumenin)
- RPS4X (ribosomal protein S4 X-linked)
- TKT (transketolase)
- HMGB1 (high mobility group box 1)
- RACK1 (receptor for activated C kinase 1)
- CHCHD2 (coiled-coil-helix-coiled-coil-helix domain containing 2)
- JUN (Jun proto-oncogene, AP-1 transcription factor subunit)
- HSP90AB1 (heat shock protein 90 alpha family class B member 1)
- PKM (pyruvate kinase M1/2)
- GNAS (GNAS complex locus)
- CANX (calnexin)
- RPLP0 (ribosomal protein lateral stalk subunit P0)
- HLA-C (major histocompatibility complex, class I, C)
- MTDH (metadherin)
- GDF15 (growth differentiation factor 15)
- RPS21 (ribosomal protein S21)
- APOL1 (apolipoprotein L1)
- NAP1L1 (nucleosome assembly protein 1 like 1)
- RAB1A (RAB1A, member RAS oncogene family)
- RPS13 (ribosomal protein S13)
- ADM (adrenomedullin)
- RPL35 (ribosomal protein L35)
- APP (amyloid beta precursor protein)
- SERF2 (small EDRK-rich factor 2)
- ACTG1 (actin gamma 1)
- PFN1 (profilin 1)
- CP (ceruloplasmin)
- HLA-A (major histocompatibility complex, class I, A)
- HLA-E (major histocompatibility complex, class I, E)
- PDIA4 (protein disulfide isomerase family A member 4)
- MARCKS (myristoylated alanine rich protein kinase C substrate)
- SERPINE1 (serpin family E member 1)
- RPS3 (ribosomal protein S3)
- RPL37A (ribosomal protein L37a)
- ACSL4 (acyl-CoA synthetase long chain family member 4)
- HNRNPA2B1 (heterogeneous nuclear ribonucleoprotein A2/B1)
- RPS20 (ribosomal protein S20)
- ARF1 (ARF GTPase 1)
- RPS14 (ribosomal protein S14)
- S100A9 (S100 calcium binding protein A9)
- RPL37 (ribosomal protein L37)
- ARPC2 (actin related protein 2/3 complex subunit 2)
- HDLBP (high density lipoprotein binding protein)
- RSL1D1 (ribosomal L1 domain containing 1)
- PABPC1 (poly(A) binding protein cytoplasmic 1)
- CD63 (CD63 molecule)
- RPL7A (ribosomal protein L7a)
- RPS16 (ribosomal protein S16)

Gene set: Entecavir (monohydrate)_A498
Entecavir (monohydrate) perturbation in A498 cell line (Tahoe Therapeutics)
